Organism: Rattus norvegicus
Source: Enrichr library DrugMatrix
Set type: genes differentially expressed in rat or human cells and tissues after a compound
Resource: https://ntp.niehs.nih.gov/drugmatrix/

Up-regulated or higher (312):
Aard, Abcb10, Abhd14b, Abhd8, Abtb2, Acox2, Acsl4, Acyp1, Adam10, Adora1, Adora3, Adra1b, Adra1d, Adra2b, Akap4, Akr1a1, Aldh1a2, Alox15, Alox5ap, Alpk3, Amfr, Ampd2, Anapc2, Apoa1, Arhgap8,
Asic3, Asxl1, Atosb, Atp1a3, Atp6v0b, B3gnt7, Baat, Bach1, Banf1, Brd2, C1qc, Ca3, Capn15, Capn9, Ccdc174, Ccng1, Ccr5, Cd320, Cd53, Cdc25b, Cenpt, Chd3, Chrna1, Chst10, Cish,
Clcn1, Clybl, Cmtm7, Cndp1, Cnn2, Col10a1, Col1a1, Copb2, Cotl1, Crmp1, Cxcl12, Cxhxorf38, Cyp1a1, Cyp1b1, Cyp2c22, Dapk1, Dbndd2, Ddx24, Ddx27, Deaf1, Dhrs1, Dohh, Dpf1, Dpm2, Drosha,
Dusp2, Dusp5, Ebf1, Ecel1, Echdc2, Efnb3, Emc6, Exoc3l4, Exosc2, Extl3, F3, F5, Faap24, Fam76a, Farsb, Fcf1, Fermt3, Fgl2, Fhl2, Flna, Foxa3, Foxn3, Gatad2b, Gfra3, Ghdc,
Gldc, Glmp, Glod5, Gna15, Gorasp1, Gpha2, Gpr12, Grik5, Grm7, Grn, Grpr, Gss, Gsta2, Gypc, Gzma, Hal, Hemgn, Hfe, Hmga2, Hp, Hpn, Hrg, Hrk, Hscb, Ibsp,
Il10ra, Il2rb, Inhbe, Iqgap3, Isca2, Isg20l1, Itm2c, Jkamp, Jun, Katnbl1, Kcna2, Khk, Kmt2b, Kti12, Lage3, Lamp1, Leng9, Limd2, LOC100125365, LOC641523, Lrba, Lrg1, Lsp1, Ltb4r, Lyz2,
Mag, Map2k5, Map3k12, Map4k3, Mbd3, Med1, Mgat1, Mgat3, Mgst1, Mmp2, Mob2, Mrps11, Mrps5, Mtus1, Muc17, Musk, Myo9a, Myo9b, Ncoa3, Nedd4, Neu2, Nipsnap1, Nlgn2, Nop58, Nptxr,
Nr0b1, Nrbp1, Numa1, Numb, Or1e35b, Or7a38e, Orm1, Ostf1, Otud3, P2rx2, Pabir1, Padi3, Papss1, Pcmtd2, Pcna, Pcsk7, Pcyt1a, Pecr, Pfkl, Pgap6, Pglyrp1, Pip5k1c, Pkd2, Pklr, Pla1a,
Plac8, Pld2, Pola2, Polr2i, Pom121, Popdc2, Ppm1f, Ppp1ca, Ppp1r18, Ppp4r3a, Prelid1, Prf1, Prph, Prpsap2, Prr14, Psmd11, Psmd3, Ptgds, Ptpn18, Ptpn7, Ptprj, Ptprn2, Pts, Pycard, Rab11fip5,
Rai14, Rapsn, Rasa3, Rbm3, RGD1561181, Rgr, Rhobtb2, Rhoc, Rmnd5a, Rnd2, Rpl29, Rpl6, Rrp7a, RT1-Da, S100a9, S100b, Sars1, Scamp2, Scn4a, Sdhb, Septin5, Serpina3m, Serpind1, Serpini2, Sert1,
Setd1a, Sft2d1, Sh2b1, Shmt2, Slc14a1, Slc14a2, Slc25a33, Slc39a4, Slc4a1, Slc5a5, Slc6a18, Slc6a8, Slc7a1, Slc7a12, Slc7a7, Slk, Slpi, Smad5, Smco4, Smcp, Smim14, Sms, Sparc, Spc24, Spon2,
Src, Srrm2, Sstr2, Stmp1, Stx1b, Suox, Syk, Tacr1, Tarbp2, Thpol1, Tk1, Tle5, Tln2, Tmem14c, Tmem158, Tmem41a, Tnf, Tnfrsf11b, Tnfsf12, Tp53, Tpsb2, Trak2, Trip12, Trnt1, Tuba1b,
Ubqln4, Usp2, Vamp2, Vamp4, Vdr, Vipr1, Vps51, Ypel3, Ypel4, Zfand2b, Zfp787, Zranb3

Down-regulated or lower (288):
Clns1a, Mta2, Hmbs, Atp6ap2, Itpa, Rec114, Eif5b-ps1, Ggh, Rpl10, Timm23, Myh9, Hp1bp3, Slc40a1, Ldhal1, Zfand6, LOC366772, Nedd4l, Tsc22d4, Slc30a9, Xpo7, Tmed9, Hmgb2, Arl2bp, Wdr83os, Anp32e,
Lyl1, Dnajb6, Rab11a, Rpl39, Selenof, Mrps23, Nme6, Rps19, Xpo1, Cdc42, Gda, Rps15, Trir, Ccz1, Ccna2, Prr13, Dync1i2, Spop, Hopx, Ints14, Hprt1, Alad, Snrnp27, Mki67, Calm2,
Vim, Calm3, Mcm4, Skap2, Polr2g, Memo1, Prdx1, Ifrd2, Serbp1, Sub1, Sf3b2, Psme2, Fbxo7, Rack1, Rnps1, Ptpn11, Srsf5, Sh3bgrl3, Ckap5, C1qbp, Hspa8, Atp5f1c, Rps6, Dnpep, Cdk1,
Ybx3, Rpsa, Tubb4b, Eif2s1, Ctnnbl1, Bzw1, Fen1, Rps8, Snrpel1, Srgn, Mfn2, Ndufa3, Hk1, Ccdc47, Cad, Ca2, Syvn1, Ncbp1, Anp32a, Kat2b, Atp5mc3, Ccni, Guk1, Afg3l2, Jchain,
Stt3b, Atp5mc1, Akap17a, Vdac2, Nsun2, Tyrobp, Msl2, Psmb3, Tprg1l, Eif5, Cstb, Rab27a, Mthfd2, Timm13, Psmc2, Msrb1, Mrpl28, Mif, Zfp36l2, Bcas2, Pdia3, Rps3a, Usp33, Arid2, Nme2,
Rpia, Emc10, Fcnb, Lyar, Acta2, Etnk1, Ran, Ldha, Cdc50a, Cdv3l1, Tollip, Rpl12, Stmn1, Mrfap1, Rbm10, Snrpb, Mrps12, Tfrc, Nup93, Stk38, Ssr2, Tardbp, Pnp, Gpsm3, Lsm5,
Rbm17, Bola1, Ube2j2, Smap2, Abtb1, Hspa5, Wdr1, Rbbp7, Mmp14, Tagln2, Psma5, Eef1b2, Rnf10, RGD1564906, Pacc1, Hnrnpk, Carhsp1, Ccl6, Fam120a, Actl6a, Pcbp1, Sec11a, Haus4, Ywhah, Ap1s2,
Ikzf5, LOC685548, Pck2, Ahcy, Top1, Mybl2, Tmem50a, Uba2, Pip4k2a, Ddx54, Mrps35, Alas2, Rrm1, Exosc7, Diaph1, Hspe1, Ctbp1, Rpl23, Uqcrc2, Cops4, Commd8, Snx5, Incenp, Rpl32, Use1,
Wbp2, Hdac1, Taldo1, Phb2, Snw1, Kmt5a, Ube2b, Trim27, Kel, Cdkn2c, Nfe2, Mknk1, Mkrn1, Ncapd2, Nup210, Tcp1, Psma6, Cic, Sod1, Zfp36l1, Lsm14a, Cr1l, Btf3, Fbl, S100a4,
Notch2, Mier1, H2ax, Polr2c, Hmgb1, Cltc, Dnajc9, Rsad2, Tmcc2, Clk3, Rfc3, Ptpn6, Stk10, Minpp1, Hnrnpm, Urod, Nup107, Ankrd13c, Atg12, Atp5f1a, Cxxc5, Rps11, Bnip3l, Txn1, Uqcrh,
Ndufa5, Tubb5, Pgam1, Gata1, Gmfg, Mrpl17, Ap2m1, Cdca8, Prg2, Sdcbp, Cib1, Sfpq, Cfl1, Gars1, Prps1, B3GNT1, Tmed2, Casp2, Bpgm, Rnpep, Prdx2, Ppa1, Psma4, Furin, Tpt1,
Anxa1, Immt, Cox5a, Npm1, Hmgn1, Rps20, Rps10, Vdac3, Gusb, Lypla2, Mdh2, Macroh2a1, Chst12

Gene list: Mitomycin C-0.5 mg/kg in Saline-Rat-Bone marrow-1d
